Organism: Homo sapiens
Source: Enrichr library Drug Perturbations from GEO
Set type: genes differentially expressed after treatment with a drug or compound
Resource: http://www.ncbi.nlm.nih.gov/geo/

Up-regulated or higher (242):
A2M, ABTB1, ACP5, ADHFE1, AFF3, AHCYL2, AHSA2P, AIF1L, ALDH6A1, AMDHD2, ANGPTL7, ANKRD33, APOE, ARMCX1, ARMCX2, ARRDC4, ASRGL1, ATG2A, ATOSA, BAAT, BBS5, BEST1, BHLHE22, BHLHE41, BMPR2,
BNC2, BTG1, C1orf54, C21orf91, C21orf91-OT1, C9orf85, CABLES1, CALCOCO1, CAPN3, CCDC92, CD44, CDC42EP4, CDKN1B, CFAP144, CGNL1, CHODL, CHSY3, CIC, CITED1, CLCN7, CLIP3, CLK1, CNPPD1, CNTNAP1, CPQ,
CRBN, CREBRF, CRYL1, CSNK2A2, CTDSP2, CTSA, CTSD, CTSF, CTSK, CTSZ, CYP27A1, DCT, DENND6B, DOCK6, DUSP3, DVL3, EDNRB, EFNB3, EHBP1, EOMES, EPAS1, EPB41L4A-AS1, EPOR, EPS15, ETS1,
EVA1B, FAM13B, FGFBP2, FOXO4, FSTL1, GABARAPL1, GDF11, GDPD5, GGA2, GLMP, GLS, GNG7, GPNMB, GPR143, GRN, H2AC25, H2AC6, H2AJ, H2BC5, H3C11, HACL2, HBP1, HEBP1, HES6, HNMT,
HOXD1, HPGD, HSD17B14, HSF4, HTR2B, ID2, IGBP1, IGIP, IL17D, IRS2, JUN, JUND, KANK2, KCNJ13, KIFC2, KLF13, KLHDC8B, KLHL24, KLHL41, LAMA5, LOC285628, LPIN1, LRRC39, LSAMP, MAP3K11,
MCOLN1, MET, MEX3B, MIB2, MICAL1, MINDY3, MLANA, MLPH, MORC1, MPDZ, MSC, MST1, MTMR9LP, MTURN, MXD4, MYO10, MYO1D, NAGLU, NEO1, NHLRC3, NLK, NRBP2, NREP, NRG3, NUPR1,
OCA2, OGT, OPTN, OSTM1, P2RX7, PAN2, PAQR8, PCMTD1, PCSK2, PINK1, PIR, PLBD2, PLCD4, PLEKHA5, PLP1, PLXNB1, PLXNC1, PRAME, PRDM7, PRUNE2, PTEN, PTPRM, QPRT, RAB27A, RAB38,
RAB5B, RABAC1, RAP1GAP, RASGRP3, RBAK, RETSAT, RGS1, RGS20, RIMS2, RN7SK, RPL23AP32, RPS6KC1, RSRP1, S100A1, SCD, SCPEP1, SEMA6A, SERF2, SERPINF1, SGCD, SH3PXD2A, SIRAL2, SLC25A23, SLC35E2B, SLC38A2,
SLCO2B1, SLCO4A1-AS1, SMAD6, SNHG7, SNORD3D, SOX4, ST13, ST6GALNAC2, STARD10, STAT2, STK32A, TBX2, TDRD3, TMEM140, TMEM145, TMEM150A, TMEM59, TP53INP1, TP53INP2, TPP1, TRAK2, TRIM63, TRPM1, TSPAN10, TXNIP,
TYR, TYRP1, UBL3, VANGL2, VEPH1, WDR26, YPEL3, YPEL5, ZBTB24, ZFP90, ZFYVE26, ZNF106, ZNF277, ZNF280A, ZNF358, ZNF581, ZZZ3

Down-regulated or lower (358):
ABHD17C, ACTN1, ADAMTS9, AEN, AK4, ALDH1A3, ANKS1A, ANLN, ANXA1, ANXA3, APOBEC3B, APOLD1, ARHGAP27P1, ASF1B, ASPM, ATAD2, ATL3, ATOX1, AUNIP, AURKA, AURKB, BAIAP2L2, BARD1, BCL2L12, BIRC5,
BIRC7, BLM, BNIP3, BOP1, BRIX1, BUB1, BUB1B, CARD19, CAVIN3, CCDC77, CCL20, CCN2, CCNA1, CCNA2, CCNB1, CCNB2, CCND1, CDC20, CDC25C, CDC45, CDCA3, CDCA5, CDCA8, CDK1, CDKN3,
CEMIP, CENPA, CENPE, CENPF, CENPK, CENPM, CENPN, CENPU, CENPW, CEP55, CHAF1A, CHAF1B, CHAMP1, CHEK1, CHSY1, CKAP2L, CKLF, CKS1B, CKS2, CMSS1, CMTM7, CPAP, CPN1, CSE1L, CSTF2,
CTPS1, CXCL8, DCBLD2, DCPS, DCTPP1, DDIAS, DEPDC1, DEPDC1B, DKC1, DLGAP5, DNAJC9, DNMT1, DRAP1, DSCC1, DTL, DUSP6, E2F2, ECT2, EGR1, ELOVL6, EMG1, ESPL1, ETV4, ETV5, EXO1,
EXOSC8, FABP5, FAH, FAM216A, FAM86DP, FAM86HP, FANCB, FANCI, FEN1, FIRRM, FOSL1, FOXM1, GADD45A, GDF15, GINS2, GINS3, GINS4, GJB1, GLDC, GMNN, GNG11, GPAT3, GPI, GPR3, GPSM2,
GTPBP4, GTSE1, H4C3, HAUS7, HAUS8, HES1, HIF1A, HJURP, HK2, HMGB2, HMMR, HPRT1, HROB, IER3, IL1RAP, IRAK1, ITGB3, KIF11, KIF14, KIF15, KIF20A, KIF20B, KIF22, KIF23, KIF2C,
KIF4A, KIFC1, KLF9, KNTC1, KPNA2, LCP1, LDHA, LIG1, LMCD1, LMNB1, LMNB2, LOX, LPXN, LRATD2, LRP8, LYAR, MAD2L1, MC1R, MCM10, MCM2, MCM3, MCM4, MCM5, MCM6, MCUB,
MELK, MIMS1, MIR1228, MIR586, MND1, MNS1, MRTO4, MSH6, MT1A, MT1G, MT2A, MTFP1, MYBL1, MYOF, NCAPD2, NCAPG, NCEH1, NDC1, NDC80, NDUFAF4, NEK2, NETO2, NHP2, NME1, NNMT,
NOCT, NOLC1, NOP16, NOP56, NOP58, NPAS1, NRCAM, NRROS, NT5E, NUDT1, NUF2, NUP35, NUP88, NUSAP1, ODC1, OIP5, PA2G4, PBK, PCLAF, PCOLCE2, PDSS1, PDXP, PFKFB4, PFN1, PGAM1,
PGAM4, PHF19, PHLDA3, PIMREG, PKM, PKMYT1, PLAT, PLAUR, PLK1, PLK4, PLPP4, PMP2, POC1A, POGLUT3, POLA2, POLD1, POLE, POLE2, POLE3, POLQ, POLR3K, POP7, PPIH, PPP1R14C, PRC1,
PRDX1, PRIM1, PRNP, PRR11, PSMD12, PSMD14, PTTG1, PTTG3P, RACGAP1, RAD51AP1, RAD54L, RANBP1, RFC3, RFC4, RFWD3, RMI2, RNASEH2A, RND3, RPL29, RPP40, RPS7, RRM1, RRM2, RUMY4, SAAL1,
SACK1D, SAPCD2, SCHIP1, SDC3, SERPINB8, SFRP1, SGO1, SH2B3, SKA1, SKA3, SLC16A6, SLC20A1, SLC25A4, SLC27A3, SLC2A1, SLC43A3, SLC5A6, SMC4, SNORD36A, SNORD96A, SNRPA1, SNRPB, SNTB1, SPAG5, SPATS1,
SPC24, SPRED1, SPRY2, ST8SIA1, STIL, SUV39H1, TACC3, TEDC2, TFAP2C, TFB1M, TFPI2, THOP1, TICRR, TIMELESS, TIMM21, TIPIN, TK1, TMEM106C, TMEM144, TMEM158, TMSB15A, TNC, TNFRSF12A, TNFRSF21, TOMM40,
TOP2A, TPI1, TPI1P2, TPST1, TPX2, TRIM51, TRIP13, TROAP, TTF2, TTK, TUBA1A, TUBA1B, TUBA1C, TUBB, TUBB3, TUBB4B, TUBB6, TUBG1, TYMS, UBE2C, UBE2T, UCHL5, UCK2, UCN2, UHRF1,
VGF, VRK1, WDR62, WEE1, WWTR1, ZNF215, ZNF689, ZWINT

Set: vemurafenib DB08881 human GSE37441 sample 2564
Study: GSE37441
